CPC014 A375 6H-p0030-10.0
Homo sapiens, Enrichr library LINCS L1000 Chem Pert

Set type: genes differentially expressed after treatment with a drug or compound
Resource: https://clue.io/

Up-regulated or higher (41):
- AKAP13 (A-kinase anchoring protein 13)
- H2BC8 (H2B clustered histone 8)
- NRSN2 (neurensin 2)
- CHD4 (chromodomain helicase DNA binding protein 4)
- EML3 (EMAP like 3)
- HAX1 (HCLS1 associated protein X-1)
- PSRC1 (proline and serine rich coiled-coil 1)
- NREP (neuronal regeneration related protein)
- IGFBP2 (insulin like growth factor binding protein 2)
- CENPC (centromere protein C)
- HSPH1 (heat shock protein family H (Hsp110) member 1)
- BSPRY (B-box and SPRY domain containing)
- OLFML2B (olfactomedin like 2B)
- KCNK5 (potassium two pore domain channel subfamily K member 5)
- PHGDH (phosphoglycerate dehydrogenase)
- HFE (homeostatic iron regulator)
- POLG2 (DNA polymerase gamma 2, accessory subunit)
- ANKMY1 (ankyrin repeat and MYND domain containing 1)
- PSORS1C2 (psoriasis susceptibility 1 candidate 2)
- ZNF287 (zinc finger protein 287)
- FAH (fumarylacetoacetate hydrolase)
- EMILIN1 (elastin microfibril interfacer 1)
- ATAD2 (ATPase family AAA domain containing 2)
- HNRNPA3 (heterogeneous nuclear ribonucleoprotein A3)
- PUS7L (pseudouridine synthase 7 like)
- JUN (Jun proto-oncogene, AP-1 transcription factor subunit)
- DICER1 (dicer 1, ribonuclease III)
- ERLIN1 (ER lipid raft associated 1)
- TFDP1 (transcription factor Dp-1)
- DDB2 (damage specific DNA binding protein 2)
- DVL1 (dishevelled segment polarity protein 1)
- AGPAT5 (1-acylglycerol-3-phosphate O-acyltransferase 5)
- NRTN (neurturin)
- NMT1 (N-myristoyltransferase 1)
- IGFBP1 (insulin like growth factor binding protein 1)
- UBE2L6 (ubiquitin conjugating enzyme E2 L6)
- AURKA (aurora kinase A)
- CRISP3 (cysteine rich secretory protein 3)
- CCND1 (cyclin D1)
- SLC25A16 (solute carrier family 25 member 16)
- PTK2B (protein tyrosine kinase 2 beta)

Down-regulated or lower (51):
- ABCC6 (ATP binding cassette subfamily C member 6)
- ABCC8 (ATP binding cassette subfamily C member 8)
- ABLIM1 (actin binding LIM protein 1)
- ACSBG1 (acyl-CoA synthetase bubblegum family member 1)
- ADAMTS8 (ADAM metallopeptidase with thrombospondin type 1 motif 8)
- AKT3 (AKT serine/threonine kinase 3)
- ALX3 (ALX homeobox 3)
- AMDHD2 (amidohydrolase domain containing 2)
- AP3S2 (adaptor related protein complex 3 subunit sigma 2)
- APEH (acylaminoacyl-peptide hydrolase)
- AQP1 (aquaporin 1 (Colton blood group))
- ATXN7L1 (ataxin 7 like 1)
- BCR (BCR activator of RhoGEF and GTPase)
- CAPRIN1 (cell cycle associated protein 1)
- CARMIL1 (capping protein regulator and myosin 1 linker 1)
- CD3E (CD3 epsilon subunit of T-cell receptor complex)
- CFAP68 (cilia and flagella associated protein 68)
- CHD7 (chromodomain helicase DNA binding protein 7)
- CTTN (cortactin)
- CXCR4 (C-X-C motif chemokine receptor 4)
- DAG1 (dystroglycan 1)
- DHRS12 (dehydrogenase/reductase 12)
- EMC7 (ER membrane protein complex subunit 7)
- FAM149B1 (family with sequence similarity 149 member B1)
- FASTKD1 (FASTK mitochondrial RNA regulator 1)
- FERMT2 (FERM domain containing kindlin 2)
- FUBP1 (far upstream element binding protein 1)
- GATA3 (GATA binding protein 3)
- GP2 (glycoprotein 2)
- GYS1 (glycogen synthase 1)
- IFNA14 (interferon alpha 14)
- IFT81 (intraflagellar transport 81)
- JPT2 (Jupiter microtubule associated homolog 2)
- KAT7 (lysine acetyltransferase 7)
- KHDRBS3 (KH RNA binding domain containing, signal transduction associated 3)
- L1CAM (L1 cell adhesion molecule)
- MAN2B1 (mannosidase alpha class 2B member 1)
- NOS3 (nitric oxide synthase 3)
- NOTCH1 (notch receptor 1)
- PPP2R5D (protein phosphatase 2 regulatory subunit B'delta)
- PRY (PTPN13 like Y-linked)
- PTBP2 (polypyrimidine tract binding protein 2)
- PTPN1 (protein tyrosine phosphatase non-receptor type 1)
- PWP1 (PWP1 homolog, endonuclein)
- RAB3GAP2 (RAB3 GTPase activating non-catalytic protein subunit 2)
- TSPAN3 (tetraspanin 3)
- UTP25 (UTP25 small subunit processome component)
- ZMIZ1 (zinc finger MIZ-type containing 1)
- ZNF821 (zinc finger protein 821)
- ZNF83 (zinc finger protein 83)
- ZNF862 (zinc finger protein 862)
